Gene set: CPC015 MCF7 24H-toremifene-10.0
Species: Homo sapiens
Database: Enrichr library LINCS L1000 Chem Pert
Set type: genes differentially expressed after treatment with a drug or compound
Resource: https://clue.io/

Up-regulated or higher (52):
- ACSF2 (acyl-CoA synthetase family member 2)
- ACTB (actin beta)
- ADH5 (alcohol dehydrogenase 5 (class III), chi polypeptide)
- ADIPOR1 (adiponectin receptor 1)
- AK2 (adenylate kinase 2)
- AKR7A2 (aldo-keto reductase family 7 member A2)
- APBB2 (amyloid beta precursor protein binding family B member 2)
- APMAP (adipocyte plasma membrane associated protein)
- ATP6V0B (ATPase H+ transporting V0 subunit b)
- C6orf62 (chromosome 6 open reading frame 62)
- CAPRIN1 (cell cycle associated protein 1)
- CCR9 (C-C motif chemokine receptor 9)
- CDC14B (cell division cycle 14B)
- CDC20 (cell division cycle 20)
- CDKN2A (cyclin dependent kinase inhibitor 2A)
- CEP63 (centrosomal protein 63)
- CFH (complement factor H)
- CLN5 (CLN5 lysosomal BMP synthase)
- CTSE (cathepsin E)
- CYB5R4 (cytochrome b5 reductase 4)
- DENR (density regulated re-initiation and release factor)
- DHRS12 (dehydrogenase/reductase 12)
- DMRT1 (doublesex and mab-3 related transcription factor 1)
- DPT (dermatopontin)
- DYNC1LI2 (dynein cytoplasmic 1 light intermediate chain 2)
- ELP4 (elongator acetyltransferase complex subunit 4)
- ENPP1 (ectonucleotide pyrophosphatase/phosphodiesterase 1)
- ETV2 (ETS variant transcription factor 2)
- FAM184A (family with sequence similarity 184 member A)
- FASTKD2 (FASTK mitochondrial RNA regulator 2)
- FBXO24 (F-box protein 24)
- FDFT1 (farnesyl-diphosphate farnesyltransferase 1)
- FERMT2 (FERM domain containing kindlin 2)
- GOLGA1 (golgin A1)
- GPER1 (G protein-coupled estrogen receptor 1)
- H2BC8 (H2B clustered histone 8)
- HIF3A (hypoxia inducible factor 3 subunit alpha)
- HLA-DRA (major histocompatibility complex, class II, DR alpha)
- HTR5A (5-hydroxytryptamine receptor 5A)
- IDH2 (isocitrate dehydrogenase (NADP(+)) 2)
- IQGAP1 (IQ motif containing GTPase activating protein 1)
- ITGA8 (integrin subunit alpha 8)
- ITSN2 (intersectin 2)
- KIRREL1 (kirre like nephrin family adhesion molecule 1)
- LMF2 (lipase maturation factor 2)
- MLLT11 (MLLT11 transcription factor 7 cofactor)
- NOTCH1 (notch receptor 1)
- PROS1 (protein S)
- RAB11B (RAB11B, member RAS oncogene family)
- SYNE2 (spectrin repeat containing nuclear envelope protein 2)
- TMEM230 (transmembrane protein 230)
- TRIM13 (tripartite motif containing 13)

Down-regulated or lower (37):
- CD24 (CD24 molecule)
- DNAJC1 (DnaJ heat shock protein family (Hsp40) member C1)
- CEACAM21 (CEA cell adhesion molecule 21)
- NRCAM (neuronal cell adhesion molecule)
- FOLH1 (folate hydrolase 1)
- BAZ2A (bromodomain adjacent to zinc finger domain 2A)
- BCKDHB (branched chain keto acid dehydrogenase E1 subunit beta)
- TMCO1 (transmembrane and coiled-coil domains 1)
- GABRQ (gamma-aminobutyric acid type A receptor subunit theta)
- CDC14A (cell division cycle 14A)
- DNAJC6 (DnaJ heat shock protein family (Hsp40) member C6)
- ANXA3 (annexin A3)
- DKC1 (dyskerin pseudouridine synthase 1)
- ANKLE2 (ankyrin repeat and LEM domain containing 2)
- ATF5 (activating transcription factor 5)
- ASAP3 (ArfGAP with SH3 domain, ankyrin repeat and PH domain 3)
- ELP1 (elongator acetyltransferase complex subunit 1)
- PWP1 (PWP1 homolog, endonuclein)
- FERMT2 (FERM domain containing kindlin 2)
- ADSS2 (adenylosuccinate synthase 2)
- GPX7 (glutathione peroxidase 7)
- E2F3 (E2F transcription factor 3)
- TFDP1 (transcription factor Dp-1)
- PTGDR (prostaglandin D2 receptor)
- ATF7IP (activating transcription factor 7 interacting protein)
- TNIP1 (TNFAIP3 interacting protein 1)
- CUL4B (cullin 4B)
- BAD (BCL2 associated agonist of cell death)
- DLX4 (distal-less homeobox 4)
- CADM4 (cell adhesion molecule 4)
- POP4 (POP4 ribonuclease P/MRP subunit)
- CYP51A1 (cytochrome P450 family 51 subfamily A member 1)
- DPP6 (dipeptidyl peptidase like 6)
- DAXX (death domain associated protein)
- DDX28 (DEAD-box helicase 28)
- ACOT7 (acyl-CoA thioesterase 7)
- ARL1 (ARF like GTPase 1)
